# LJP005 MDAMB231 24H-CGP-60474-10

Organism: Homo sapiens
Source: Enrichr library LINCS L1000 Chem Pert
Set type: genes differentially expressed after treatment with a drug or compound
Resource: https://clue.io/

Up-regulated or higher (24):
CXCL5, RAB21, ITM2C, MEIS1, LDOC1, SORL1, CD200, COL5A2, SLC38A1, LTBP1, SERPINF1, MXRA5, CBS, MDFIC, NPTX2, FAS, THY1, TCF4, PTGS1, HIP1, THBS2, FBLN1, BEX4, COL3A1

Down-regulated or lower (22):
FOSL1, SLC16A3, NPY1R, PTX3, ATP1B1, PHLDA1, MID1, CENPU, UBE2C, CEACAM6, CCNA2, CEACAM5, MARCKS, FXYD3, HMGB2, SFN, KLF4, POLE2, PCNA, CDC20, DNAJB1, TIMM9
